Organism: Homo sapiens
Source: Harmonizome dataset Tahoe Therapeutics Tahoe 100M Perturbation Atlas
Set type: drug perturbation
Association: gene-drug perturbation associations by differential expression of gene following drug perturbation
Measurement: gene expression by RNA-seq

Increased expression (100):
- FN1 (fibronectin 1)
- COL6A3 (collagen type VI alpha 3 chain)
- TGFBI (transforming growth factor beta induced)
- POLR2A (RNA polymerase II subunit A)
- EEF2 (eukaryotic translation elongation factor 2)
- COL6A1 (collagen type VI alpha 1 chain)
- LOXL2 (lysyl oxidase like 2)
- CANX (calnexin)
- NKAIN3 (sodium/potassium transporting ATPase interacting 3)
- COL1A2 (collagen type I alpha 2 chain)
- ADAM9 (ADAM metallopeptidase domain 9)
- FLNA (filamin A)
- CALR (calreticulin)
- KCNMA1 (potassium calcium-activated channel subfamily M alpha 1)
- GLS2 (glutaminase 2)
- PTPRG (protein tyrosine phosphatase receptor type G)
- TENT5A (terminal nucleotidyltransferase 5A)
- SLC5A3 (solute carrier family 5 member 3)
- MYH9 (myosin heavy chain 9)
- NSUN6 (NOP2/Sun RNA methyltransferase 6)
- TMSB4X (thymosin beta 4 X-linked)
- COL4A1 (collagen type IV alpha 1 chain)
- NFE2L1 (NFE2 like bZIP transcription factor 1)
- UBR5 (ubiquitin protein ligase E3 component n-recognin 5)
- ROBO1 (roundabout guidance receptor 1)
- EPB41L2 (erythrocyte membrane protein band 4.1 like 2)
- HLA-E (major histocompatibility complex, class I, E)
- EFNA5 (ephrin A5)
- FTH1 (ferritin heavy chain 1)
- APP (amyloid beta precursor protein)
- NLRP1 (NLR family pyrin domain containing 1)
- FGFR1 (fibroblast growth factor receptor 1)
- MRPS6 (mitochondrial ribosomal protein S6)
- GANAB (glucosidase II alpha subunit)
- PPP1R15A (protein phosphatase 1 regulatory subunit 15A)
- CADM1 (cell adhesion molecule 1)
- DDX5 (DEAD-box helicase 5)
- CEMIP (cell migration inducing hyaluronidase 1)
- CAMTA1 (calmodulin binding transcription activator 1)
- EPHA4 (EPH receptor A4)
- DPYSL2 (dihydropyrimidinase like 2)
- RERE (arginine-glutamic acid dipeptide repeats)
- COL4A2 (collagen type IV alpha 2 chain)
- HYOU1 (hypoxia up-regulated 1)
- NALF1 (NALCN channel auxiliary factor 1)
- PCBP2 (poly(rC) binding protein 2)
- COL7A1 (collagen type VII alpha 1 chain)
- CTSB (cathepsin B)
- ICAM1 (intercellular adhesion molecule 1)
- IMMP2L (inner mitochondrial membrane peptidase subunit 2)
- P4HA2 (prolyl 4-hydroxylase subunit alpha 2)
- PRELID2 (PRELI domain containing 2)
- IRF3 (interferon regulatory factor 3)
- SPARC (secreted protein acidic and cysteine rich)
- RPSA (ribosomal protein SA)
- FBN1 (fibrillin 1)
- SEMA5A (semaphorin 5A)
- PLEC (plectin)
- KDM4C (lysine demethylase 4C)
- HLA-A (major histocompatibility complex, class I, A)
- CCNL1 (cyclin L1)
- SMAP2 (small ArfGAP2)
- YBX1 (Y-box binding protein 1)
- RSRP1 (arginine and serine rich protein 1)
- NAP1L1 (nucleosome assembly protein 1 like 1)
- CDH13 (cadherin 13)
- COL6A2 (collagen type VI alpha 2 chain)
- DPYD (dihydropyrimidine dehydrogenase)
- PDIA3 (protein disulfide isomerase family A member 3)
- PTPRK (protein tyrosine phosphatase receptor type K)
- PRR16 (proline rich 16)
- ANKRD10 (ankyrin repeat domain 10)
- DYNC1H1 (dynein cytoplasmic 1 heavy chain 1)
- HYCC1 (hyccin PI4KA lipid kinase complex subunit 1)
- REV3L (REV3 like, DNA directed polymerase zeta catalytic subunit)
- COL5A2 (collagen type V alpha 2 chain)
- HSP90AA1 (heat shock protein 90 alpha family class A member 1)
- BBX (BBX high mobility group box domain containing)
- RNF213 (ring finger protein 213)
- CDK19 (cyclin dependent kinase 19)
- YWHAE (tyrosine 3-monooxygenase/tryptophan 5-monooxygenase activation protein epsilon)
- EGFR (epidermal growth factor receptor)
- COTL1 (coactosin like F-actin binding protein 1)
- COL3A1 (collagen type III alpha 1 chain)
- STC2 (stanniocalcin 2)
- PRKCA (protein kinase C alpha)
- SOD2 (superoxide dismutase 2)
- HMCN1 (hemicentin 1)
- IGSF11 (immunoglobulin superfamily member 11)
- TOP1 (DNA topoisomerase I)
- PLEKHA4 (pleckstrin homology domain containing A4)
- PIK3C2A (phosphatidylinositol-4-phosphate 3-kinase catalytic subunit type 2 alpha)
- CCNL2 (cyclin L2)
- EIF4G2 (eukaryotic translation initiation factor 4 gamma 2)
- SUPT5H (SPT5 homolog, DSIF elongation factor subunit)
- ANKRD11 (ankyrin repeat domain 11)
- CDC37 (cell division cycle 37, HSP90 cochaperone)
- CD109 (CD109 molecule)
- ITPR1 (inositol 1,4,5-trisphosphate receptor type 1)
- PPFIA1 (PPFI scaffold protein A1)

Decreased expression (100):
GAPDH MT2A CD44 SERPINE1 ITGA2 VIM PLOD2 IGFBP3 TRIO PSD3 TM4SF1 TFPI EXT1 MAP1B WWTR1 NDRG1 ERRFI1 MARCKS MTSS1 GBE1 MT1X FNDC3B LDHA ELL2 ACTG1
IER3 HSPA5 GOLGA4 SQLE YWHAZ NR3C1 CXCL8 VCAN PTMA CLIC4 LTBP1 FTL MAP4 SBF2 EIF1 HAS2 STC1 PTK2 NAV1 IGFBP7 GLIS3 RPS2 HMGA2 PLAUR ZBTB38
LRRFIP1 CALM1 TOP2A LOX DLG1 KLF7 B2M ATP13A3 ST3GAL1 S100A9 DCBLD2 CENPF ESYT2 LGALS1 RPS6 WASF2 PICALM DPYSL3 SPAG9 SP100 RAB1A TMSB10 RTN4 UBC ECE1
NPM1 DST TIMP1 ENO1 SLC4A7 MAP4K4 JARID2 SMYD3 KMT2E UBE2E2 RAB2A SETD5 STK17A USP34 TMF1 MX2 BNIP3L IFIT3 ZNF292 INHBA IFI6 NUMB STAT1 HIPK2 COL1A1

Gene set: Doxorubicin (hydrochloride)_HS-578T
Doxorubicin (hydrochloride) perturbation in HS-578T cell line (Tahoe Therapeutics)
